Set: Data Mir340 Overexpressing A549 GSE115361 1
Species: Homo sapiens
Database: Enrichr library RNAseq Automatic GEO Signatures Human
Study: GSE115361
Set type: genes differentially expressed between conditions of a GEO RNA-seq study

Up-regulated or higher (250):
ACKR4, ADAP1, ANGPTL4, APOBEC3F, APOL1, APOL2, APOL3, APOL6, ATF3, AUP1, B2M, B3GNT2, BAG1, BATF2, BBC3, BCL2L13, BRD2, BST2, BTN3A1, BTN3A3, C19orf48P, C1QL1, C1R, CARINH, CASP1,
CASP7, CBR1, CCL5, CD274, CD38, CD68, CDT1, CEACAM1, CHEK2, CHMP5, CITED2, CKB, CMPK2, CMTR1, CNP, CX3CL1, CXCL11, CXCL16, DBF4B, DDX60L, DHX58, DNPEP, DTX3L, DUSP5, EGR1,
EHD4, ENDOD1, EPOP, ETS2, EXOC3L1, FST, FZD4, GADD45A, GADD45B, GBP1, GBP3, GBP4, GMPR, GPRC5A, GRWD1, GSDMD, GTPBP1, H1-0, HELZ2, HERC5, HES4, HIP1R, HLA-A, HLA-B, HLA-C,
HLA-E, HLA-F, HRH2, HSH2D, IER2, IFI16, IFI27, IFI35, IFI6, IFIH1, IFIT1, IFIT2, IFIT3, IFITM1, IFITM2, IFITM3, IFNL1, IFNL2, IL15RA, IL22RA1, IL4I1, IRF1, IRF2, IRF7, IRF9,
ISG15, ISG20, ITPRIPL2, JADE2, JUNB, JUND, KLF4, KLK10, LAMP3, LAP3, LGALS3BP, LGALS9, LGMN, LINGO1, LMO2, LY6E, LZTS2, MASTL, MAX, MDK, MFSD12, MIIP, MLKL, MOV10, MT2A,
MX1, MX2, MYD88, MYEOV, NAPA, NCOA7, NECTIN2, NFE2L3, NFKB2, NLRC5, NMI, NOD1, NPM3, NR4A1, NT5C3A, NUB1, NUPR1, OAS1, OAS2, OAS3, OASL, OGFR, OPTN, PARP10, PARP12,
PARP14, PARP9, PGAM1, PIK3AP1, PLA1A, PLAAT2, PLAAT4, PLAUR, PLCG2, PLEKHA4, PMAIP1, PML, PNPT1, PPA1, PPP1R15A, PRKD2, PRR15, PSMB10, PSMB8, PSMB9, PSME1, PSME2, RAB24, RASGRP3, RBCK1,
RBMS2, RHBDF2, RIGI, RMI2, RNF114, RNF19B, RNPS1, ROBO3, RRBP1, RRM2, RSAD2, RTP4, RUFY4, RUSC1, SAMD9, SAMD9L, SAMHD1, SAR1A, SCNM1, SERPINE1, SERTAD1, SF3A2, SH3KBP1, SHFL, SIX1,
SLC15A3, SLC25A28, SLC71A1, SMTNL1, SOCS1, SOX13, SP100, SP110, SP140L, SPATS2L, SSC5D, STAT1, STAT2, STING1, TAP1, TAP2, TAPBP, TAPBPL, TDRD7, TGM2, THEMIS2, TLE3, TLR3, TMEM109, TMEM219,
TMEM62, TNFSF10, TRAFD1, TRANK1, TREX1, TRIM14, TRIM21, TRIM22, TRIM26, TRIM34, TRIM38, TRIM5, TRIM69, TSKU, UBA7, UBE2L6, UBE2O, USF1, USP18, WARS1, XAF1, ZBP1, ZC3HAV1, ZFP36L2, ZNFX1

Down-regulated or lower (250):
ARFGEF1, ADAM9, PLEKHH2, CUX1, EYA4, EIF4B, GPCPD1, ATRN, GTF2IP4, ZDHHC2, SMARCA1, GNS, IVNS1ABP, HS2ST1, FRAS1, VGLL3, SYNE2, ARB2A, NLN, PADI3, MAP1B, CAMK1D, RASEF, WWP1, PTPRG,
PSD3, LRP1, HSD17B4, LAMA3, PCYOX1, CMTM4, ABHD2, FLRT2, CD109, PLXNA4, HPGD, CPD, RASSF8, ZKSCAN1, LRP12, ANTXR1, TNIK, CELSR1, ASPH, MOXD1, ABCC3, UNC13B, RPS6KA3, MTDH, CPEB2,
ACSL4, DOCK1, APP, IGDCC4, ABCC4, CGNL1, NRCAM, RAB27B, DNAJC10, PDGFD, EIF4G3, CFH, ITGB1, MSI2, CLCN3, AHNAK, DPYD, ZDHHC21, SCN9A, MYLK, PLCB4, MUC5B, ATOSA, PREPL, CAPN2,
L1CAM, LEPR, PSAP, PERP, RDH10, WWTR1, TGFBR1, AKR1C1, SDK1, USP9Y, SPOCK3, ADCY5, TBC1D5, CBX5, HIF1A, RHOBTB3, KCNMA1, TNC, COL4A5, ADAMTS10, ARID5B, USP34, ALDH2, CDC50A, AKR1C3,
TRIM9, SLIT3, BKGD, TFCP2L1, SEL1L, ARHGAP5, HMGA2, IGF2R, TPD52L1, ALDH1A1, SLC9A7, PLCXD3, PROS1, FN1, SGCD, SUCNR1, COL5A2, ATP2B1, CACNA1H, DSG2, LAMC1, TM4SF4, NXPE3, CLIC4, SERPINE2,
ITGAV, MYH10, CNTN1, NUP210, TENM3, CD99L2, THSD4, KIAA0586, AP000769.1, CANX, MYO6, SETBP1, EML4, SULF2, ATP9A, FCGBP, AP2B1, IGSF3, PRKAG2, PCSK6, ADAMTS9, ERMP1, DNAH5, MMD, VPS13B,
LPP, MEGF8, SIAE, SLC22A3, LSAMP, AGL, GLP2R, AC013461.1, HEATR5A, ARFGEF3, PAM, ACO1, DCBLD2, ANXA13, ALCAM, STEAP3, AHCYL1, ATP7A, PAPPA, ANXA4, SLC12A2, TPCN1, BICC1, PDZD8, SLC33A1,
ABLIM1, COL7A1, LRBA, NBEA, PAPSS2, FAM168B, CCPG1, PHKB, PRKDC, SERPINA6, EXOC4, RSU1, IQGAP2, CACNA2D1, HSPA12A, TOP2A, CYBRD1, ROBO1, CDC42BPA, SEMA3C, KLF13, ATE1, OBSCN, PHLDB1, NEDD4,
GALNT10, CXCL5, CA12, CDH17, MUC5AC, ATXN1, MAN2A1, VAT1, MDFIC, NDRG4, PRKCA, ASAH1, PXDN, SUMF1, CNTNAP3B, ANKRD29, DPY19L3, UGGT1, KIDINS220, GSK3B, MYOF, KLHL5, NHS, VCAN, CDK19,
SYTL2, TTC3, SERINC5, ABTB3, HIPK2, CD46, ABCA1, FOCAD, APLP2, WDR72, GFPT1, ATP6AP2, ABCA12, RGS17, PKD2, OSGIN2, ROR1, TRIO, SEMA3E, IDS, MYO5A, SYNJ2, NTN4, LHFPL2, CALU
